# A-Vietnam-1203-2004(H5N1)_2day-wtC57BL-6J_None_GSE40792

Organism: Homo sapiens
Source: Harmonizome dataset GEO Signatures of Differentially Expressed Genes for Viral Infections
Set type: virus perturbation
Association: gene-virus associations by differential expression of gene following viral infection
Measurement: gene expression by microarray

Increased expression (299):
ZNF18, OCIAD1, SPRYD7, XAF1, XRN2, CLINT1, TRIM25, CISH, COPB1, NMI, XDH, RNF213, SPIN1, IFIT1B, UBA7, RIGI, MITD1, MYT1L, MAX, SAMD9L, ST3GAL1, STOML1, EEF1E1, PSMA3, PXK,
YARS1, RNF114, C1R, TAP2, MDK, NAAA, GNA13, MAD2L2, FCF1, TAP1, ZDHHC17, CHMP4B, ZNRF1, EIF4A1, TRA2A, TLR3, GBP5, CP, IL13RA1, CTU2, ZBP1, NOP14, PARP9, IFIT1, STX18,
IFI44, GNAI3, DAXX, LRRC4, NME2, INTS2, RBM17, ACAA1, TRIM56, PSME2, SEC23B, IFIT2, SLTM, UBE2J1, TESK1, FYRD1, ENPP4, CCL11, SLFN5, PTGES3, PSMD10, NUMA1, MAEA, DSE, MICAL1,
JPT2, TMEM140, CXCR2, ZFP36L2, EIF2S1, CHUK, SPCS3, SP110, USP25, STEAP4, PLEKHA2, EIF4E3, IFIH1, RSAD2, SLC35B1, NLGN2, TAPBP, RTP4, SOD2, TIMELESS, MOB3C, NUDT13, PARP14, IL1R2, ANGPTL8,
TERF1, MCMBP, TENT4A, RIOK3, CDK9, SEH1L, DDX47, SERPINA3, TMEM185B, PSMB4, EIF2S2, DDX60, XRN1, NAT1, RAB1A, FOSL2, CTPS1, CYCS, CHTF8, TOR3A, S100A4, ASB13, DNAJC2, TRIM6-TRIM34, TOR1AIP2,
TOR1AIP1, ZNFX1, FOXN2, SLCO3A1, STAT2, ADAR, SELE, PARP10, OASL, RPF2, RNF149, STT3A, PAPOLA, ACOD1, NEK6, WDR43, CREM, KHDC3L, HLA-E, STX2, CUL1, TRIM69, PLEC, PPRC1, IRGM,
WDR55, VCAM1, LITAF, APOD, PCGF5, CYP1B1, PLAC8, RNF185, RAB20, TTC27, NT5C3A, MARVELD3, NOXO1, ALDH1B1, PNP, STAT1, PPA1, CASP4, PLEKHA7, USP42, SRSF2, XBP1, SLC25A43, STRAP, SHISA5,
PTRH1, CRCP, FAIM, AIDA, MLXIP, NME1, TMEM248, LOC646862, SNRPB2, DUSP28, B2M, NOL9, PSMB9, TAPBPL, VWA5A, DLD, CPAP, TOP1, UFD1, HGF, PGS1, TNFAIP6, HERC6, RNF217, GTF2F2,
BIRC2, HFE, ERLIN1, RNF220, EIF4A3, CHMP1B, LYPLA1, CD274, NPM3, VPS11, ASAP3, SLFN12L, UTP14A, SCARB2, ZC3HAV1, TTLL4, CXCL2, PARP12, DHRS9, OGFR, RRAS2, CXCL3, CPSF2, CSRP1, CCL13,
YWHAG, GCNT2, SIGLEC9, HLA-F, WHR1, TCOF1, SYF2, RAB7A, MCM6, MED9, SRP19, FNDC3B, TRIOBP, ISG20, PA2G4, EMP1, GADD45B, SOCS1, CHAC2, ANKFY1, GPR107, PSAT1, ASCC3, DDX21, FEN1,
NDEL1, PSMA2, LY96, WNK1, STX8, UCP2, CMPK2, SEPTIN7, GOSR1, POMP, GBP7, SPCS2, GOLPH3, ACOT9, GNL1, FARS2, TDRD7, NTS, SOX9, NAMPT, BRPF1, LYSMD2, UTP6, CDC40, GNB4,
ZNF592, SCFD1, CHAC1, LMNB1, GBP4, ADGRB1, B4GALT1, TRIM26, MED8, FICD, SGMS2, SAR1A, SMAD1, NUP88, GNG12, ESCO2, TBK1, OPTN, CHIT1, EOMES, PFDN2, IL1RAP, MANF, IL17RB

Decreased expression (300):
ZMYND8, NTAN1, RPL7, CBX8, MAP2K6, PABPN1, MRPL42, H2AX, SNRNP27, STK36, TMX4, C2orf42, SRPK3, CLK2, RPL17, STK11IP, SIAE, PDIA2, CHST12, ATP5F1A, UBQLN2, DNASE1L1, NIT2, MAGIX, GBA2,
STK24, IVD, TCF25, CYREN, NIT1, KGD4, MESP1, CLDN10, ARAF, IQCC, RPL10, BAHCC1, ASB2, TIMM8B, RREB1, SERTAD2, C1QTNF12, DPP8, ESPN, NDUFA5, ANGPTL6, FHIT, HMBOX1, RPS11, RPS3,
ENOX2, KAT8, SMURF2, SLC25A17, POLD1, ECH1, NDUFA12, MAPK12, DHRS3, RALGAPA1, SREBF1, SUCLA2, BCDIN3D, FANCM, ALDH9A1, PPM1A, SETD1A, ENPP2, PGM5, IDH3B, MATCAP1, CNPY2, MEPCE, DDT, SRF,
RPL35, PPIA, IQCH, PSMG2, HIRIP3, L3MBTL3, CFAP95, MAPK3, CDC37, GPD2, PEX11B, ARPC1A, SCAPER, UBL3, AMZ2, HSD3B7, NT5C2, HILPDA, GZF1, EML3, NDUFA13, GSE1, FMNL3, VGLL4, DCTPP1,
ZNF395, CHKB, ING2, SNRNP70, EDEM3, PURG, RBBP7, GOLT1A, RTN2, RPS29, TOB1, TMEM59, ZFP36L1, SLC9A6, ANAPC11, PRKACA, METTL17, CFAP96, LAMP1, LRRC1, ARPC5L, ZFP64, DUSP4, CHPT1, LYZ,
HOXA3, PTAR1, RACK1, DCAF4, KLK8, PHETA1, TAL1, CTNNB1, RNF130, IL36B, EMSY, ARID3B, METTL21A, PRKDC, GNMT, ABTB1, RPL22, PPARG, CTSD, C15orf61, COPS6, SSBP3, TMEM65, GTF3A, RPL10A,
NACA, EMC10, KLHL21, INTS3, YY1, STK11, ATG4C, ABI2, FAM161A, FARP2, SPEF1, MYB, TFAM, CBR1, NDUFA7, THAP3, KDM4B, MBTD1, GIGYF1, STIMATE-MUSTN1, ACAD11, ITGA9, MMP11, PLA2G4B, GLRX3,
ATP2B2, CDH5, FLCN, GTF2I, RAB14, TRAF4, KIF14, FUCA1, IQCE, FUT8, ZER1, AUTS2, RNF166, RUSC1, MAML1, MSX1, SNCAIP, ROBO1, CMTM8, C1orf21, TYW1, STRBP, LMNTD1, ZMYM5, MSTO1,
NEK9, CLVS2, GALNT2, IFT172, SSR1, TPP1, FANCB, CLK1, SQOR, DGKQ, NDP, PDAP1, GTF3C1, UBE2H, RIT1, PRELP, THAP4, RPL7A, ANTXR1, LCN8, TEX264, HIP1, UNC79, TAFAZZIN, NOTCH3,
PPM1B, SLC35E3, TMEM14C, POLG, RPL38, METTL23, TSLIG3B, MAD2L1BP, PYGO2, SEMA3G, SMAD5, NHEJ1, CCDC22, SLC26A7, ATP13A4, DGKG, SLC4A5, PIGU, DNASE2, VPS33B, RBL2, TPT1, GSTP1, MRPL36, THNSL1,
POLRMT, RPL19, BRI3, EML2, ARHGAP18, FH, RPL37A, ST8SIA4, EFS, LMBRD1, RAB24, ALDH4A1, RIIAD1, FAM13C, RPS19, UNC5CL, CNOT10, TRAPPC6A, CLASP1, MUS81, MED16, FAM120B, UQCRHL, MNT, TP53I13,
SGSH, TAB1, TSEN34, MTRFR, ZNF846, UNC119, RXRA, GLT8D1, CNOT7, AP2A2, STK4, GLB1L, ASXL2, MAST3, NUDT16L1, TIMM17B, PREPL, FHIP2B, AFG1L, ELK3, FAABTP, TTC7B, MIB1, RBFA, TOP2B

Study: GSE40792
Link: http://www.ncbi.nlm.nih.gov/geo/query/acc.cgi?acc=GSE40792
